Set: SLC23A2
Species: Homo sapiens
Database: Enrichr library LINCS L1000 CRISPR KO Consensus Sigs
Set type: genes differentially expressed after knockdown, knockout, mutation or overexpression of the named gene
Resource: https://maayanlab.cloud/sigcom-lincs/#/Download

Up-regulated or higher (247):
ABCA8, ABCB1, ABHD17A, ACSL5, ACTB, ADD3, ADH1B, ADM, AIM2, AKAP12, AKAP8, ALDH1A1, ALDH9A1, ANP32B, ANP32E, APLNR, APOD, AQP1, ARHGAP44, ARMCX3, ATP10B, BAALC, BAX, BCHE, BEX1,
BLM, CAPRIN1, CASP10, CD320, CD34, CDC20, CDH19, CEACAM1, CEACAM5, CEACAM6, CEACAM7, CFI, CFLAR, CLCA1, CNR1, COLEC12, CRABP1, CRABP2, CRYBG1, CTNNA2, CTSZ, CXCL14, DAD1, DCK, DCLK1,
DDX17, DDX3Y, DEFA5, DIRAS3, DLK1, DLST, DPYSL3, DRC9, DROSHA, DSG3, EDN3, EEF2, EFEMP1, EHD3, EIF1AY, ELOVL5, ELP1, ERAP2, FABP1, FAM117A, FAM3C, FBXW2, FCGBP, FEZ1, FKBP11,
FMO2, FNDC3A, FRZB, GAL, GAP43, GATAD2A, GCG, GIPC2, GNAS, GNG12, GOLGA8H, GOLPH3, GOLPH3L, GPA33, GPM6B, GPNMB, GSTA4, GYPC, HMG20B, HNRNPA0, HOPX, ICMT, ID4, IFI16, IFITM1,
IGFBP2, IGFBP5, IKBKE, IL13RA2, JADE2, JCHAIN, KANK1, KCNJ16, KDM5D, KIF20A, KRT14, KRT16, KRT5, KRT6A, KRT6B, LAMA4, LDB2, LGALS1, LIG1, LMNB1, LMO3, LYN, MAGEA3, MAOA, MAP2K2,
MAP2K6, MAPKAPK2, MEF2C, MEOX2, MGP, MKNK2, MMP7, MMRN1, MOXD1, MSX1, MT1E, MT1F, MT1G, MT1H, MT1M, MYBL1, NAV2, NEDD9, NES, NLGN1, NLGN4X, NRN1, NSF, NTRK2, NUCKS1,
OLFM4, OXA1L, PABPC4, PAPSS1, PBXIP1, PCMTD2, PCSK1, PDCD4, PDE4B, PDGFD, PDGFRA, PDLIM2, PEG10, PGGHG, PIGB, PKP1, PLEKHJ1, PLTP, PNISR, POU2AF1, PPP2R2B, PPP2R5C, PRAME, PRKD3, PROM1,
PRSS3, PRTN3, PRUNE2, PTCH1, PTHLH, PTPRN2, PTPRZ1, QDPR, RAD23B, REG3A, RGCC, RGS13, RGS5, RHOBTB3, RNASET2, RNF128, RNPS1, RUBCNL, SCG2, SCG3, SCGB1D2, SCGB2A2, SCRG1, SEL1L3, SERPINA3,
SERPINE2, SFRP1, SH3BGRL, SI, SLC16A1, SLC25A1, SLC26A2, SLC26A3, SLC2A5, SLC75A1, SNAP25, SORBS2, SOX10, SPARC, SPINK4, ST14, STAP1, SV2A, TACC3, TBC1D31, TCF4, TFF3, TGFBR3, TIMP1, TIMP4,
TLE4, TMEM255A, TMT1A, TOX, TPD52, TRAF3IP2, TRIP13, TRPM4, TSPAN12, TSPAN13, TSPAN7, TUBB2B, TWIST1, UBE2J1, UBR7, UGT2B17, USP9Y, VAMP1, VTCN1, XYLT1, ZFP36L2, ZNF395

Down-regulated or lower (245):
KRT8, DHRS2, PLAU, CTBP2, CACNA2D3, ENY2, GAB2, CYB5R1, COX7B, PAK1, SLC39A4, TRIB3, HNMT, DDRGK1, CRK, PLXNB2, TTN, GPR183, TNNC2, IER5, SMARCD3, MS4A6A, MORC4, ALOX5, CLEC7A,
KRT7, YAP1, COL11A1, PHACTR2, LDB3, CLEC10A, CITED2, PAPSS2, CPVL, RTN2, WASHC4, PMAIP1, SLC30A1, CYBB, POLR2G, EGR1, ZNHIT3, KDM6A, CFB, NACC2, AKR1C2, OGFRL1, AOPEP, CYC1, RASSF2,
TIGAR, ZBTB18, ANXA3, FGL2, SGPL1, LANCL2, REEP5, CPD, CDR2L, TNFAIP2, SMURF2, ORC4, CA2, TSPAN15, FOSB, VANGL1, LRP12, SUPV3L1, TGM2, SNAPC1, ZNF7, S100P, TNNT1, COG7, PLXNC1,
RIN2, CNIH1, RAB32, TNFRSF12A, LCN2, CCNE2, CXCL9, NUAK1, HSPA6, UBE2D1, BID, ZFYVE16, SUSD4, ACP5, DYRK3, SMC1A, IL1R1, STEAP1, CTSH, PLAT, GOT1, PLBD1, COX7A1, FRY, SULF1,
BIRC3, ERBB2, FCER1A, CAST, RGS10, ATP6V1C1, SPINT2, MICB, RNASE6, MET, SLC7A11, AHR, ATP6V0A4, PDLIM5, TGFBR2, SPR, CYP1B1, AMOTL2, SMPDL3A, PPM1H, LST1, INHBA, TFRC, DDIT3, NQO1,
PPID, RHOF, CCN1, AREG, CLGN, OLFML2B, CPA3, TIMM8B, TLR5, TSPAN4, DEFB1, PCNA, AP1S2, PUF60, TNNI2, PTP4A1, SLC31A2, SLC43A3, CLEC4A, PHLDA2, PLEC, EGR2, BUD31, KRT18, FN1,
MNDA, TPBG, TES, DES, PRNP, MNAT1, ADAM10, FOSL2, EXT1, TST, TIMM9, THBD, ANPEP, BLVRB, NINJ2, DPYSL2, CHORDC1, PTGER3, F13A1, TRIM16, PIEZO2, FLNB, ARG1, MBP, CGRRF1,
ATP6V0B, MYL1, PDP1, PHLDA1, COXFA4, CD9, SLC35F2, SERPINH1, TNFRSF10B, DACT1, ZNF185, ENO3, MGAM, CEBPG, CHAC1, MB, ARPP19, DYSF, MS4A4A, CAPG, SLC38A2, EVI2A, HERPUD1, THBS1, IGSF6,
GPX1, SAMHD1, MMD, SLC19A2, MAP1LC3B, CD86, TIMM10, ATF3, TFEC, F2RL1, IGFBP4, TBC1D8, SEPHS2, SLC7A7, FCN1, MICAL2, UPP1, IL18, WWC1, C5AR1, DCBLD2, WWC2, EPHA2, MYO1B, CKM,
PDGFC, CAP2, CSTA, MTDH, TACSTD2, TSPYL5, VEGFC, CDKN1A, LGALS2, HTATIP2, NPAS2, PDE8A, AIF1, SGK1, GPR137B, LXN, TNIP1, HLA-DQA1, MYRF, DSE
